Organism: Homo sapiens
Source: Harmonizome dataset CMAP Signatures of Differentially Expressed Genes for Small Molecules
Set type: small molecule perturbation
Association: gene-small molecule associations by differential expression of gene following small molecule perturbation
Measurement: gene expression by microarray

Increased expression (98):
ACTB, ASIC1, ASTN2, ATP6V1A, BBS9, C6orf62, CCNG2, CDKN2D, COL6A2, CREB1, CRK, CTNS, CWF19L1, DIAPH1, EIF5A, ENO1, EPB41L1, EPS8L1, ERG28, ETV1, F2RL1, FBLN1, FH, FHL1, FNTB,
FUS, GAPDH, GART, GATAD1, GLUL, GMIP, GNS, H2AC14, H2AX, HIGD2A, HLA-G, HOOK1, IL17RC, ITGA10, LIMK2, MBTPS1, MPPE1, MTRR, NEK2, NFRKB, NFYC, NMT1, NOTCH2, NSD2, OCRL,
PLAU, PLEC, POGK, POLR3C, PPIF, PPP2R5B, PRNP, PRPF31, PRPF4, PRUNE1, PSAT1, PSEN1, PTBP1, PTK2, R3HDM4, RAB11B, RAB3GAP1, RALB, RBBP4, RDX, RNF126P1, RNF24, RNFT1, SH3BP2, SLC43A3,
SMAD3, SMG9, SPAG9, SQLE, SRC, STIP1, TAF6L, TBL1XR1, TEDC2, TFCP2, TMED2, TMT1A, TNFRSF12A, TPD52L1, TRADD, TRIM29, UBA6, UNC119, URB1, USB1, WNK1, ZNF324, ZNF45

Decreased expression (98):
TRABD, H4C3, MT1M, PRPH, TRIM25, CEL, BCL11B, CCNJL, MX1, C1S, CTSK, ST3GAL5, GIPR, ZNF446, STEEP1, H4C4, GCNT2, LMNB1, ELP6, DRC8, CCZ1B, VPS37C, PRR7, ABHD8, BMP4,
FBXL7, TUT1, PTPRH, GTF2A1, COBL, HOXC5, SCNN1B, BANP, CHST5, BACH2, DTX2, SNHG3, SPATA2L, SLC9A8, CYBC1, MEOX1, PRAMEF11, CPB2, ANKZF1, DNMT3A, SF3A2, PELP1, FBXW7, LRFN3, SLN,
LHPP, TRNAU1AP, SPTLC3, ARPIN, SAMD9, LMTK1, XAB2, ATAT1, HOXC8, LIFR, SIPA1, INCENP, H1-3, FCGR2A, PAIP2B, CREB5, KLF3, KRT4, SCN1B, KLHDC4, HIRA, NEK11, ERC2-IT1, ZCCHC2, EYA4,
RTL10, PAQR5, PHF14, CSGALNACT1, BTBD18, CHST8, TSC22D4, NRTN, NT5M, BTC, BRIP1, ZFHX2, TMEM183A, DRC4, COL21A1, GSN-AS1, STARD5, SCUBE3, FLT4, PDLIM2, WDR25, ZNF137P, SERGEF

Gene set: PHA-00767505E-6591
